CRCGN015_HEPG2_48H:K02
Homo sapiens, Harmonizome dataset Carcinogenome Chemical Perturbation Carcinogenicity Signatures

2,4-dichlorophenol 33.1 um perturbation at 48 h in HEPG2 (Carcinogenome)

Set type: small molecule perturbation
Association: gene-small molecule perturbation associations by differential expression of gene following small molecule perturbation
Measurement: gene expression by L1000 assay

Increased expression (5):
- RELB (RELB proto-oncogene, NF-kB subunit)
- FCHO1 (FCH and mu domain containing endocytic adaptor 1)
- PRKCQ (protein kinase C theta)
- VAPB (VAMP associated protein B and C)
- SYNE2 (spectrin repeat containing nuclear envelope protein 2)

Decreased expression (6):
ALDH1A1, PLIN2, RAB4A, SYNGR3, NGRN, DNAJB1
